Organism: Homo sapiens
Source: Harmonizome dataset NIBR DRUG-seq U2OS MoA Box Gene Expression Profiles
Set type: drug perturbation
Association: gene-drug perturbation associations by differential expression of gene following drug perturbation
Measurement: gene expression by RNA-seq

Increased expression (785):
SERPINB2, KRT34, PRR9, KRT17, ATP6V0B, PSMD2, HRNR, CDPF1, ESM1, TXNRD1, TAGLN, KRTAP2-3, KISS1, TM4SF1, DEF8, CLU, YBX3, EIF1, GLRX, CLTB, CCN2, SSR3, MMP10, PGK1, CTSB,
GAST, MTCH1, IER3, FOXD1, EEF1A1, SLAMF9, AKR1C1, KRT6A, PLAUR, OCIAD2, PHLDA3, CXXC1, SUGCT, RPL13A, SIGLEC15, GSTP1, NDRG1, TMEM156, SMAGP, GDF15, SLC2A3, DUSP12, PSMD3, PSMB5, TAF13,
TPI1, MYL2, IGFBP7, TRNP1, BLVRB, RNASE7, TMBIM1, CD44, RPL19, CXCL8, SRXN1, SLC2A1, RPL18A, CXCL3, PPP1R18, RPS18, RPL23, RAB5IF, AMPD2, HKDC1, AKR1C2, GABARAPL1, MAFK, NCF2, P4HA2,
CAMK2N1, JMJD6, RPS19, SAV1, HLA-B, RPS11, CCL3, PLK3, ATOX1, PRDX1, SPANXB1, FTL, AUP1, TNIP1, MMP3, ARID5A, IGFL2, RPL18, MFAP5, PPY, CYP4F3, METAP2, MAFF, RPS4X, UPP1,
RPL5, GLIPR1, ADRM1, DUSP3, TNFSF9, NECTIN4, UBA52, SPNS1, TNFAIP1, SCG5, CSRP1, RHOC, FTH1, SERPING1, WBP2, MMP1, SERINC3, SHC1, MAP1LC3B, PPP1R15A, PROCR, FAM162A, PHC2, RPL8, PRDM1,
NRG1, CMTM3, MSX1, SYTL3, FKBP1A, WIPI2, AREG, POP7, CD59, PEA15, POLR2F, SH3BGRL3, TMEM115, S100A9, OPN3, MYL6, SPANXA1, EID3, EPHA2, TAC4, DLGAP4, HEPHL1, EMP1, AEN, ITGA2,
CLIC1, SOWAHC, ATG101, SLC52A2, STK17A, GPN1, ADM, IER5, FRMD6, HLA-E, SQSTM1, CHRNA9, NENF, GABARAPL2, MAP1LC3B2, SERP1, RPL4, NRIP3, HERPUD1, AVPI1, NDUFAF8, IL11, IL33R, ZBED2, CDC37,
RGS3, SMYD3, RRP12, YRDC, EDN1, TMEM208, OSER1, RPL27A, PIM3, PLAT, PLIN3, LRP10, EVA1A, TPST1, SLC3A2, KLHL21, SRGN, LOC112694756, ZFAND2A, SELENOM, DAD1, MCL1, ARFGAP1, SLC25A37, ZNHIT1,
FGF5, TOMM20, IL24, RNF114, OSGIN1, NME2, MRPL34, TPT1, EXOSC4, NME1-NME2, RPLP2, ABHD4, MAFG, TIMP1, TXN2, ERRFI1, FAM32A, SPHK1, PELO, MRPL14, RSL24D1, DUSP14, ITM2C, NAT8, SH2D2A,
NR4A1, HMOX2, NSMF, RPS3, CD63, RHOB, PCID2, RELT, GUK1, CREB5, CYFIP2, KRT81, EIF3I, FOSL1, TRIB1, DUSP7, SMIM3, PSMC3, SEMA7A, RGMB, PDLIM4, EEF1AKMT4, SESN2, PLCXD2, REXO2,
FXYD5, ZFYVE27, TUBA4A, KLHL36, LPXN, ITGB5, PROSER2, HMOX1, ATP6V0E1, GRN, NDUFC2, STOM, IP6K2, FN1, DCLK1, ITGA5, SERINC2, TSPAN5, ZNF114, MKNK2, GADD45GIP1, MEAK7, MLF2, SF3B6, NLRP3,
LAMB3, BNIP3L, LTBR, STMN4, ERGIC3, GLCCI1, VGLL3, OSBP2, TMEM167B, BLOC1S2, HEXIM1, SOD2, EIF1AD, FOXF2, GRAMD1B, S100A11, UQCRH, PSMB7, CENPT, FAU, DST, ZDHHC18, CRYBG2, BAG1, GNG11,
TMOD1, PPIF, MRPL13, NACA, TSC22D4, RHOF, SLC1A5, OSMR, ORMDL3, CCND2, RPL15, EMC3, ATF3, TWNK, UBXN1, RPSA, KCNH8, SMIM29, AKIRIN1, BTG2, KCNG1, DERL1, PTS, NXF1, YPEL5,
MAP7D1, RACK1, ASB6, BATF, TRIM54, GLTP, SERTAD1, CRYAB, SLC38A1, CCL4, PDPN, SFTPA2, BMP2, LRRC38, MAX, GADD45A, HBEGF, ZNF581, PPP3CA, UFD1, DDX41, BAG3, BTN3A3, ANKRD39, GAPDH,
PMAIP1, BCL2A1, IDH3G, BYSL, CST7, SRP14, ARPC2, PLEKHB2, TUBB2A, RORA, EBNA1BP2, SPANXA2, LAMC2, BNIP3, DOCK4, EEF1B2, GPATCH4, NKD1, RPL28, EHD1, KIF3C, EIF3C, CLEC1B, COXFA4L3, PGF,
BCL11B, SAP18, POLR1D, CDC34, TMEM171, PFDN5, RPL27, LY6K, GSTO1, GSR, BBC3, MIMS1, COMMD3, MRGBP, IL18, CANT1, RPS16, MRPS15, SNRPD2, CPLX2, CCDC50, CLPTM1, EGFL7, DNAJB1, SLC7A11,
SPRED3, CSNK1E, IFT20, PSMB4, SYPL1, DMBT1, PMEPA1, SUPT7L, UBE2M, COX14, DDA1, TPRG1L, LRRC8A, SNU13, FRMD8, GCNA, TRAPPC3, TNFRSF10B, CREM, HEBP2, SLC39A13, RPL38, BCAP31, DDIT4, EIF3L,
DAB2, C14orf119, CDR2L, MMP14, GCLM, NR4A3, ARHGAP22, HLA-C, UGDH, SGK1, CYB5R1, MGAT5, RPLP1, ATP6V0C, TNFRSF12A, EIF5A2, STX1A, UBE2J2, SARAF, COX5A, ATP1A4, VGLL4, CYSTM1, RIPOR1, NECTIN2,
ENO1, ADAMTS6, ZNF598, MORF4L2, BCL2L1, BAK1, ARG2, HINT1, CMBL, SAT2, S100A10, MFGE8, MYL12A, HSPB8, LAMA1, SLC20A2, ZMIZ2, IMP4, TMUB2, ANTXR2, ANXA1, CARD6, COMMD7, INSIG2, EIF6,
FAM241B, LAYN, RPL35, NQO1, USP36, CDK5RAP2, GPAT4, EIF3F, COMMD5, EIF3D, YPEL2, PANX2, DCDC2C, BLCAP, OLIG2, CD55, CSRNP1, HLA-A, MAST4, COQ10B, DPH3, SCYL1, TMEM70, CAPN2, TNFRSF1A,
COX4I1, SDHB, PINK1, RPS10, FZD1, CYTH2, FLYWCH1, WFDC3, SAMD4B, RPS24, MARK4, DNMBP, CBR1, MCAM, CORO2B, DUSP5, CLDND1, ANKZF1, PSMC4, MAPK1IP1L, SAMD8, NKIRAS2, MCFD2, RND3, FOS,
TYRO3, CNPY2, TIMP3, MAGEA12, EMC7, AMMECR1L, OAF, PLA2G15, EEF1D, HGS, SOD1, RPS7, RAB11FIP5, B4GALT3, SIRT2, WDR1, MYCT1, ABTB1, LAMC1, UBE2A, OPTN, RPS21, PPP2CB, ADAMTS16, NOP53,
CIAO1, CYP4F11, MOSPD1, PI4K2A, VKORC1, LDHA, MFF, EIF5, RPS8, KRT10, SAP30L, TUFM, FXYD2, XDH, RFTN1, CCL20, SERPINB8, UBALD2, ETV3, RPS27L, KDELR2, ZNFX1, LSM10, SUPT4H1, PPP2R5B,
EIF4A3, UBAP1, CIAO2A, LZTS1, CALD1, ARL8A, GFPT2, FASTKD5, FAM177A1, SLC66A1, HMGXB3, RPS3A, MRFAP1, CALCOCO2, GNGT2, RAB21, SMOX, GIT1, C19orf53, FJX1, RELA, HSPA14, RPL37A, KIFC3, HRAS,
CCL26, SORBS2, TBC1D9, TRIM26, LRRFIP1, ISCU, PTPRH, SLC12A8, SAMD4A, C19orf33, SNX11, NR2F2, ATP6V1D, SLC35E4, KLC3, SPRY2, RPL9, MED15, PFDN2, RCL1, CTPS1, CDK2AP1, NACA2, RAMACL, RNMT,
MYDGF, ZFAND5, UTP25, DOHH, MYH16, RPS27A, ARPC5, RPL30, RPL36, DGKA, DUSP18, INF2, FCRLB, ELOVL1, NOP16, FST, NRBP1, RXYLT1, TP53RK, DEDD2, VASP, RPL14, MAP2K3, TKT, GPRC5A,
TRAF4, RDH11, TRMO, ANOS1, KLHDC8A, PTRH2, RNF181, RPL29, TMBIM6, DSEL, NECAP2, EMILIN2, CD274, HSP90AA1, GPATCH11, ZNF90, ADPRHL1, RAB22A, CEBPG, PTGES, COL13A1, BTG1, SEL1L3, ZC3H12A, WIPI1,
GOLGA7, RIMKLA, NFE2L1, KIF9, ZNF792, RIPK2, RGS4, SLC6A6, MAP3K7CL, GRB2, FOXF1, DHRS7, LAMTOR5, RHEBL1, CHIC2, BDP1, KLF9, PEX11A, NPC1, DAPK3, FLRT2, RPS2, S100P, RPL26, VCP,
GBA2, RAB20, VTI1B, ATP5MG, AMIGO2, BNIP2, DHX34, AP1S1, DAGLB, ISCA1, SYF2, YWHAG, MT2A, RAB13, PSMA5, CISD1, CCDC92, FGF1, WSB1, ANKRD1, CTU1, LARP6, DPCD, ADIPOR1, LEPROTL1,
SUPT5H, AFAP1, CTSL, RPS25, IPO13, CHST1, OTULINL, ENTPD7, DSTN, ITPRIP, DYNC1H1, ZNF570, FAM219A, CTTNBP2NL, KRT75, BRF2, SCEL, NT5C3B, PARD6G, HMGA1, WDR45, IRGM, PES1, PURA, GNAS,
IFFO1, SEC61G, TUSC2, DOCK5, PRDX4, TM2D2, TPST2, INSL4, NDEL1, NME1, TXNL4A, CACNA2D4, RAB5C, BAZ2A, RAB32, ODAPH, ZNF579, SLC49A4, UNKL, ZNF593, SPANXN3, AKT1S1, TMEM41A, SMIM13, KHDRBS3,
BORCS7, HBP1, IER2, MOGAT1, ATP6V1G1, NSA2, PTHLH, CRISPLD2, NOSIP, EDARADD

Decreased expression (973):
DHRS2, DTYMK, TPM1, ID1, CENPM, BIRC5, STMN1, TMSB4X, CLPTM1L, CDC20, SERPINH1, CCDC85B, UCP2, MT1E, TXNRD2, UBE2C, TNNI3, PIF1, MAGED1, RAB34, HAGHL, KIF20A, ALDH3B1, PLCXD1, LOXL4,
THY1, PSRC1, MAPK12, TUBB, PYCR1, HDGF, APOBEC3B, TSPAN4, PIMREG, COMMD4, METRN, TEDC2, FES, MDK, KRT80, CDKN3, HAPLN1, UBTF, HSD17B4, NCAPD2, TPX2, NT5C, KIF4A, CXCL14, KIF2C,
POC1A, CIRBP, PLK1, PDXK, CENPA, COX8A, ANTKMT, GSTZ1, CDCA8, ARHGEF39, CDC25B, HSPB1, ANAPC11, PCLO, DGCR6L, HNRNPD, MXD3, ARF5, AKR7A2, TK1, TFDP1, SLC25A10, AURKA, MCM6, GPC1,
SDR39U1, CHD4, LAGE3, NF2, CCNB2, BABAM2, GAMT, ID3, HCFC1R1, TOP2A, CDK4, SKA2, HJURP, TCF25, GAS6, CHLSN, HIRIP3, TADA3, CCNI, CHCHD5, EDN2, SLC12A7, DLGAP5, ZWINT, PXMP2,
RHNO1, CDCA3, MKI67, LFNG, RBM3, NME4, NME3, ZDHHC12, SCO2, DHCR7, LHPP, POLD1, C1QTNF12, BAIAP2L1, FUOM, MAB21L4, FOXS1, CSE1L, PAQR4, TMEM37, OBSL1, TROAP, SRMS, ARPIN-AP3S2, GALE,
CNDP2, DYSF, STARD8, IMPA2, LMBR1, HYLS1, CENPF, KREMEN2, TACC3, GINS2, STUB1, FLOT1, CCNB1, MVK, ARL2, CRABP2, TP53, LSM4, SNX17, GPAA1, FXYD6-FXYD2, ANP32A, PIKFYVE, PLAC8, MOV10,
DUT, TEF, NDUFAF3, SLC29A2, MELK, HES6, MCM7, DNMT1, REPIN1, CISD3, SNX8, ZNF467, AMDHD2, CTXN1, LSR, NSD2, GSTM4, SAPCD2, HINT2, DMKN, PDLIM7, TBCD, MRPS11, SSC4D, SPTAN1,
SREBF1, GSDMD, B9D1, CXXC5, AP1M2, CRIP2, COMTD1, SEPTIN6, KLK6, PARVB, SLC29A1, CDKN2C, SDSL, PTMA, KIF22, AURKB, SYNPO, CAVIN1, PHGDH, PDZD2, DTD1, HMBS, SAMD1, BUB1B, SYTL1,
SLC67A1, PAFAH1B3, ORAI2, MACROD1, PRC1, MCM3, PTTG1, HMGB2, FZD2, TUBG1, CEP55, PMM1, KIFC1, PDLIM2, ARHGEF40, FANCA, TYMS, EPHB2, TMEM256, FADS2, ECH1, SNX5, CCNF, DCXR, TUBA3C,
RAB11FIP4, PHF19, FAM20C, PCYT2, RNF187, AMPH, CHAMP1, RACGAP1, ADI1, KIF18B, ZNF580, RAB26, POLR2L, IDH2, NXN, C22orf39, PRAF2, SERTAD4, CCND1, TKFC, SACK1D, SKA1, DHRS11, FLOT2, P3H4,
MTHFD1L, RRM2, MRPS26, POLE, FASN, MCM5, LAMA5, PER3, GALNT17, BLOC1S1, RCCD1, RASA4B, RBMX, JPH3, PSMB9, SLC25A1, PTPN18, VAC14, MANEAL, HNRNPAB, TRIM28, NANOS3, RPP25L, ALOX5, MARCKSL1,
LRIG1, EVL, SMAD6, PXMP4, RAB7B, TMEM132A, TSTD1, PPM1G, ERG28, CLIC3, ARL6IP1, MRPL12, TAF10, CREB3L4, ELFN1, PYCR3, SELENOW, ASXL1, MRPL57, FCGRT, GSN, SPSB2, MTHFD1, POLA2, PNMA6A,
FAM111A, RALY, RNASEH2C, VGF, NAT14, CUEDC1, NTM, ABHD14A-ACY1, KDELR3, LOXL1, GALK1, SUV39H1, EXOC3, ZNF76, NDRG3, GTSE1, XRCC6, C12orf57, VPS28, RASGRF1, GNB1, FIBP, MYBL2, LYPD1, HENMT1,
SNRPA, TRIOBP, CLN6, MED16, COG8, ZMYM3, MCM4, LMNA, PCOLCE, PDIA4, TSEN15, DMAC1, DBNL, MAP4, ZNF404, DDX39B, ARL4C, FDFT1, HAUS4, NES, MICU1, FANCG, C8orf82, BOK, RCOR3,
RANGAP1, ARFGAP2, POLR1B, SCD, SEPTIN9, PSPH, TNS1, NCAPH2, FOXM1, CYB5A, GTPBP6, CTSC, UQCC2, SH3D19, CCBE1, DNPH1, C1orf198, SPARC, ZDHHC4, MLH1, USP13, TCEA2, PRR11, PTP4A3, UBE2D4,
NSUN5, ERH, CDC25C, TTF2, MID1IP1, CNFN, DEPDC1, COA5, SAE1, CALM1, CAMK2N2, SSRP1, STOML2, NUCKS1, PCBP2, COX15, MRPS18B, HUWE1, SEPHS1, BCAT2, PRKAR1B, PRPF19, XPO1, NDUFA7, STAT6,
PLEKHJ1, PLP2, KCNMA1, MINDY4, LIMS2, MECR, KNSTRN, RECQL4, EZHIP, PWWP3A, ABHD14B, INPP5J, PKMYT1, FAM110A, ECI1, USP22, MPST, KHK, TRAPPC1, SYNGR3, IL11RA, DAG1, ACSF3, LOC102724023, SUN2,
SLC2A4RG, SF3B3, CALM2, NADK, PODNL1, HDLBP, SIX5, TIMM17B, IMMT, C1orf122, TMEM14A, APEH, ACOT2, TRIP13, MRPL30, AKR1A1, CENPH, FANCD2, ATP5MC1, FAM50A, STEAP3, LCTL, RNASEH2A, NDUFV1, TNS3,
SPAG5, CKB, LGALS1, PRIM1, FOLR2, JADE1, FUCA2, ANAPC5, CRELD2, CBX5, ATRAID, SERPINB6, TMEM106C, COL16A1, RUVBL1, EME1, ACKR3, PTPMT1, CD320, RHOA, SCX, DNAJC19, COL1A1, TNNT2, CCDC152,
NAPRT, SFXN2, ANXA2, ADGRB2, KRT7, WNT11, SSU72, SMARCB1, INTS4, PRPF40B, FANCC, PNPO, KANK2, FGF21, FAAP100, PCBD1, ZFPL1, WWP2, PRIM2, C11orf71, C1orf53, IMPDH2, LTBP4, SCAND1, QPRT,
SELENOH, TCEAL2, NRM, WDR18, MTLN, CPNE1, ROGDI, SAMD11, WNT10A, DECR2, CDCA2, STRADA, ELAVL1, ADGRE5, CKS1B, ZNF544, AJUBA, SEPTIN11, CUX1, ING5, PIANP, JPT2, ANXA11, ANAPC7, LSM7,
CNPY3, HNRNPUL1, ENO3, YPEL1, WWOX, AXL, HMGB3, SPECC1L, TGFBR3L, KLHL22, FKBP9, VSIG10, NIPSNAP1, TEAD2, MRPS16, BEX2, SPC24, TEDC1, BICDL1, APEX1, CCDC85C, RPL22L1, CBX2, PBK, AP1G2,
MTHFD2L, SEMA6B, IL32, REXO5, TRIM58, SCLT1, TP53I3, YDJC, ATAD3A, CCDC71, SLC44A2, TMEM238, LSM5, NEK6, YBX2, NUDT8, FANCE, EEF1A2, ACOT1, IVD, RBL1, CATSPER1, BAZ1B, TIPE1, HNRNPC,
HNRNPDL, ZXDB, YWHAH, DAAM2, SURF1, CBX3, CNN2, TMEM179B, NCS1, MN1, VPS26B, SMPDL3B, ESPL1, NR2F6, SNAPC1, SH3BP5, EEFSEC, CREB3L1, RNF5, RBM6, GSTO2, CRLF1, RHPN1, JMJD7-PLA2G4B, PPIE,
STOML1, SMARCA4, SOX12, NREP, SPC25, AAAS, YWHAQ, TLCD1, SLC35A4, PRDX2, FIBCD1, BOP1, PARP2, CMSS1, MAGEC1, MMAB, HPS4, NELFE, HAUS8, TRIP6, MVD, DIPK1B, NUDCD3, SHOC1, UQCC3,
ABLIM1, CALR, NFIB, ASS1, NPRL3, PFN1, POLDIP2, PMVK, HR, CDC42, TRIM44, UPK3BL1, TRIM47, FRMD5, QTGAL, PIGV, NCAPH, MAGED4B, CACFD1, UNC13D, ELFN2, HRCT1, NUF2, PPP2R3B, ASIC1,
SMIM44, CHD3, DCP1B, INTS7, NMU, NRGN, BCL2L12, C2orf68, VAMP5, ILF3, FIS1, PNKP, CALM3, AP2M1, FANCF, DRG2, OGDHL, SPACA9, ACOT4, HSD17B8, LAS1L, TNNT1, NCOR2, SMG9, PRKRIP1,
TMPO, ANLN, MTA3, RBCK1, JPH4, ATP6AP1, TMSB15B, IRS1, ZMIZ1, RFLNB, TANK, SERBP1, DALRD3, KRT8, BEX3, RBM14-RBM4, SH3RF3, KDM1A, CCT7, LRRC23, INHBE, GTF2IRD1, DIS3L, PTGES2, ERBB2,
ASMTL, TOE1, IPO9, E2F1, CARHSP1, S100A2, ERV3-1, IFITM3, JRK, SDC1, SUMO2, EMC9, ATP5F1D, RAD51, ST3GAL5, SLC6A9, CDK1, BUB1, SVIP, PEF1, DHRS4, TMEM271, CLSTN1, NUDT14, SUPT16H,
CKAP2, ADD1, NEK2, WWC3, CCDC25, CZIB, OLFML3, CEBPD, RARRES2, FAM120B, SARDH, FBXO5, CCNA2, GABARAP, SIGMAR1, PPM1M, FOXRED1, THOC6, HGH1, TGFB1I1, B4GALT2, JMJD4, SUOX, ALDH1L1, ADGRG1,
BCKDHA, SF3B5, MFAP2, NLRX1, ACTR1B, SFI1, MAGEA8, ITPK1, EFEMP2, CKAP5, NSMAF, OGG1, TPGS2, CMC1, DCAF11, SLX1B, DUS2, PEPD, NSMCE1, ENDOV, RNPEP, IQCC, PHYHD1, TMEM141, DCPS,
BIN1, UGP2, GSTK1, KPNA2, TUBB4B, TRAPPC6A, GPX4, RBFOX3, SRSF2, XPO6, MRTFB, CCDC24, MPRIP, ARL6IP5, TP53I11, FGFR2, POLD2, DTNB, MRPS27, PSORS1C1, BCAS4, SRR, NDUFS7, PROC, DEK,
APLP1, VPS45, NAIF1, POLR1A, SAFB, TENT5B, XRCC5, DEPDC1B, CTBP1, RMND5B, HERC2, RHOBTB3, COG5, ACACA, SMARCD3, FAF1, ITGB3BP, TSPAN31, TECPR1, ZNF469, SEMA3B, TIMM23, LANCL1, PRDX5, FAM229B,
SORBS3, LBX2, PEX39, PEMT, UBAP2, TYK2, SUMF2, CERCAM, PTOV1, GNAZ, PHPT1, PARD3, MKS1, LSM14B, MRAS, NLRP4, HMGN3, UROS, MLST8, MICALL1, STMN3, FEN1, TMEM94, WDR70, SRBD1,
CYREN, ANXA8L1, NAXE, BOLA1, UMAD1, CDT1, THEM6, NUSAP1, CAMTA1, THSD8, AKR1B1, MTFR2, NPC2, PCK2, FSD1, HMGCL, U2AF2, KAT14, BRCA1, OXLD1, L1CAM, PRKCSH, RDM1, OSGEPL1, SRSF7,
CDKAL1, ACAP3, KNOP1, EXOC2, HNRNPA3, TRAPPC9, PIGQ, PIGM, ZWILCH, SAP130, USP39, BABAM1, PRRC2B, C20orf96, CBY1, WBP1, SLPI, NDUFS2, NTHL1, GLIPR2, ABHD12, SH3BGRL, ARHGEF17, MMP23B, MSH5,
DCTN3, ITGB4, METTL26, ACBD4, ASH2L, RALGPS1, SHCBP1, FAM120AOS, TRAF7, WASHC5, STIL, ANP32B, RMI2, ARHGAP11A, TOR3A, AKTIP, SMAD3, GGTLC2, FLNB, SHISA9, COL9A2, ZNF395, HOMER2, PHF14, RAB24,
CUL4B, MOB3B, CCNY, DDX39A, TRIM37, ACAA2, KIF15, JPT1, PTMS, ZNF783, YWHAE, C1RL, SEC11A, MICAL2, TMEM176B, UNC93B1, LNP1, C21orf58, SHMT1, DUSP28, UBE2L6, HAPLN3, LMCD1, ADCK5, THOP1,
PLAC9, PDE4A, TRIM7, TP73, MUSK, CDCA4, PTRHD1, WDR62, IQSEC2, ATF6, TRAIP, SOAT2, TMEM254, PRNP, CHDH, RXRA, SOCS1, KIF20B, RTL10, VEGFB, RNF141, XPO5, DNPEP

Set: AE-13-CX28_10uM
Dose=10uM, Pevonedistat, NEDD8-Activating Enzyme (NAE) Inhibitors targeting NAE1, UBA3 (Novartis, 16720766)
Link: https://pubchem.ncbi.nlm.nih.gov/compound/16720766
